Gene set: BRD-K24051260_-666_A375_6.0_h_10.0_um
Species: Homo sapiens
Database: Harmonizome dataset LINCS L1000 CMAP Signatures of Differentially Expressed Genes for Small Molecules
Set type: small molecule perturbation
Association: gene-small molecule associations by differential expression of gene following small molecule perturbation
Measurement: gene expression by L1000 assay

Increased expression (49):
1060P11.3, ACSL5, ADH1B, ADIRF, AKR1C1, AKR1C2, AKR1C3, BMP4, CD52, COL1A2, COL4A5, CPA3, DAB2, DCN, DIXDC1, DKK3, F13A1, FBLN1, GREM1, H1-2, HOXC10, JCHAIN, KRT20, LUM, MAOB,
MMP1, MTSS1, MYH11, NRGN, OLFM4, PERP, POSTN, PTGDS, RCAN2, RNF128, SERPINA1, SOCS2, SPINK4, SPON1, STMN2, TBX3, TMT1A, TOX3, TPSAB1, TPSB2, TRIM2, WFDC1, YWHAE, ZBTB18

Decreased expression (13):
MSX1 RBMS1 TNFAIP2 HMGCS1 THBD POLD4 S100A2 CAB39 DEFB1 FABP5 GOLM1 KIF14 SLPI
